GSE104508_0_v_3_dnmt3a_mouse
Mus musculus (genes given as human orthologs), Harmonizome dataset RummaGEO Gene Perturbation Signatures

scr cell line 3t3 l1 mature adipoyctes scramble control vs dnmt3a pcdh cell line 3t3 l1 mature adipoyctes overexpression (RummaGEO, )

Study: GSE104508
Link: https://rummageo.com/term-search?q=GSE104508
Set type: gene perturbation
Association: gene-gene perturbation associations by differential expression of genes across RNA-seq samples from NCBI GEO
Measurement: gene expression by RNA-seq

Increased expression (822):
NABP1 ATP13A3 FAT1 VCAN RLF PIK3CB CLU SLC4A2 PALS2 LCTL NRG1 EML6 ACTB FBLL1 CCNI AP3S1 NRN1 GNAI3 FLRT3 SMAD7 PGK1 PARD3 NOS3 JUNB SCEL
SLC27A1 SCTR B3GALT2 BASP1 USP15 MTARC2 TMEM43 OSGEPL1 ADAMTS15 PSMA1 NAMPT SPIDR ITGA1 HCAR1 GPR15LG NQO1 SYN2 RNF217 FBLN2 DHX33 ACAD9 IKBKG PPP1R3C SRXN1 AGGF1
PAK3 FGFRL1 BTG1 NR1D1 LMNA HELLS PCDHB14 SBNO2 RHOA EPS8 SLC4A7 CITED2 PLAUR UNC13C SCARA5 HMOX1 TMT1B HIVEP3 TCF20 ALAD KRT13 MARCHF6 DMTF1 NXN KCTD15
ANKRD1 USP7 HGF DNAJB1 IMPG2 RASGRF2 CPE PDLIM7 TXN DLC1 NET1 IGFBP4 SEL1L IPO11 SLC16A3 SH3TC1 ATF4 MAPK3 MAN1A1 SULT1A1 SYNCRIP BLTP3B TTC39A ATF1 NFIL3
ALDH5A1 RMC1 CCDC80 WDR45B FABP4 ADIPOR1 MACROH2A1 MCAM OGFRL1 KPNA1 ART3 PLIN1 SEC23A CDC25B PGAP1 PLTP RELA SLC35D4 ID2 SLC25A10 IFNGR1 IFRD1 FOXK2 PITHD1 YBX3
KLF6 IGFBP7 ACSS2 TRIB3 ACTG1 DYNC2H1 CHRDL1 MATN2 PLOD1 DUSP4 RFX3 ZNF236 PKP4 ITGA11 FADS1 PLD4 SOCS3 ITGA6 GINM1 CNOT6L SEH1L FKTN PYCR1 DIAPH3 COPZ1
TRPS1 PIGQ CDKL5 MAP4K4 DNAJC5 PRELID2 TNFSF9 FBXO45 SCP2 PGM1 ACKR3 KIAA0040 PKM TLR4 NPEPPS UCK1 ABCB1 KIAA0825 WSB2 LSM12 TMEM254 IDH3G HIGD1A VSIR SERTAD1
INAFM2 STEAP4 KAT7 ZNF644 NAB2 POLG2 DYNLL1 LAMA4 SLC2A13 ANKEF1 MAFF PLEKHA2 TOM1L2 VKORC1 NADK2 AGT CPD TENM4 TMCC3 PAFAH1B3 HTRA3 BNIP3L AQP7 MYO1B ACTA2
AGPAT3 PLPPR3 CSTB CEBPD ERLIN2 TRIB1 SQLE BAG1 ACOX1 CD68 ARHGAP29 FAM162A ZEB2 CEP104 LSS SLC22A23 SLC9A6 XBP1 CPT2 ARID5B ESD GHRH GALNT18 CHST12 IGFALS
ZFP36 ETV3 ANXA3 H1-4 SPAG5 CEP72 SC5D HOXD8 INTS13 CCND3 TREM2 LRRIQ3 MRAP SURF4 PRDX4 LBR NOCT ADAM10 SMOC1 ACP5 RNF167 P4HA1 CCNF GGTA1 BTG2
P4HA2 HSP90B1 MCCC2 EGLN3 FFAR4 PGAM1 OSMR PMEPA1 TMEM182 COL6A1 NIPBL GOLIM4 MSRA GNPTAB ERO1A RUVBL2 KLF5 RNF19A MAN2A1 CAVIN4 SLC1A4 FDFT1 PDE3B GBE1 PI4K2B
ITFG1 ENTPD5 DNAJC21 EHHADH DIPK2A ADCY5 BSG TTN DDAH1 EIF4EBP1 TST ASPNAT ARPC2 NDUFA3 CCND1 GPR35 TG EPM2A CHRNB2 PDK3 ZNF654 SAV1 LRRC27 ITGAV INHBB
NRP1 CCDC141 LMO4 ALKBH5 USP34 POLR3G ALDH6A1 USP6NL FOXF2 ACLY KLF10 STAT3 PRLR PTK7 PPP4C TMTC4 MAP4K3 PRR14L HILPDA KAZALD1 GYS1 TUBB SLC2A1 USP12 MYOF
EGR1 ZFR VEGFA TLCD3B ARHGDIA ACSL1 TNFRSF12A SLC4A4 ME1 NXNL1 PTPA FZD1 ZYX TNFRSF19 CAVIN1 PRPF40A ELL2 GNAL PSMD8 MCM5 NID1 RNF125 DOCK11 ASCC1 HCFC1R1
UGP2 FGFR2 ROCK2 FXR1 MUSTN1 NRCAM SH3PXD2A CAV1 MTTP NCOA1 TXNIP CHPF2 FFAR2 NRIP1 VPS25 ABCG2 CMA1 SAMD1 ATOH8 PHKG1 PEX11A CCDC85B TMEM176B NF1 BRD2
MYL6 ID1 TMEM214 PRELID1 STX1B ETV5 MUS81 CISH PPME1 SACS ANXA6 SEMA3G WDR93 EXTL3 TM9SF4 NCAPD3 LCOR RAC1 PAPOLG ATP6V1B2 CLIC4 UBE2Z H1-1 CA9 DTL
RASL12 ZCCHC3 EDNRA SFPQ SLC35A4 EIF5 RPL18 ACTR2 PEG10 SLC25A34 SLC43A3 ADAMTS12 GPC6 PRPS1 CTDSPL DDX50 LGALS12 ZYG11A PAPPA2 EEPD1 SNRPA BSCL2 EFEMP2 MYADM EPO
RASL11A CPEB2 TPBG RB1 HAUS3 FZD4 TMEM109 DUSP6 TEDC2 TPI1 VPS13C LYSMD2 KLHL29 P4HB C1orf116 EIF5A RNFT1 MXI1 DCBLD2 ATRNL1 KLHL2 PLAAT3 ARRDC4 ERLIN1 EGLN1
PDK1 MAP3K6 LNPEP MIF SETD2 SORBS1 NUDT9 ITPRIPL2 IER3IP1 YWHAZ IER3 AFMID SLC25A1 NCAPH TCEANC B4GALT1 PATJ REV3L TBC1D8B ATP8A2 AK4 MTREX GLG1 TAGLN CD47
COX16 WDR1 SMURF1 AKR1A1 PLPP3 LDB3 CCL17 CELA1 PRPSAP2 KPNB1 HNRNPAB TSC22D1 C5orf15 TNN CCL2 CAPG AMOTL2 CHML CASP8 CKS1B GRHL1 SUB1 FOSL1 MYL9 NFKB2
MGST1 NEB IPO9 PPP1R3B NUDT4 LFNG IER5 TNFRSF1A CCN1 DAB2 ACSBG1 CD53 LPL ANGPTL1 SIGLEC1 HIC2 FOS H3C13 C9orf72 ULK2 PDCL3 ALDOA ESYT1 ATRAID C14orf180
NFKBIZ FADS3 ARMCX1 ANXA2 ANLN PLEKHA8 PSAT1 SLC41A1 PHF10 PLOD3 BMPR1A BRCA1 BCAR3 MSH3 MRPL45 ARHGAP35 ZNF532 ADAMTSL4 CHP1 BRI3BP ASIC1 LRRC69 VIM HK2 PFKL
MASP1 GDF5 CRIM1 DUSP5 ARMCX4 AACS LDHA HSF5 STIM2 FOXL1 MINPP1 ALCAM PEX16 POLR2M ITGA7 PSMD11 SUCNR1 BCAP31 RARA CCNE2 UTRN HSD11B1 TP63 MC5R MYC
PNRC1 COPB1 VIRMA CNBD2 ENPP6 TGFB1I1 PTGS1 EGR3 DRAM1 RPL18A CDR2 MYH11 GADD45B SCARB1 ABCC1 PROS1 TOMM70 ECI2 NFKBIA TIMP4 MBD5 ARRDC3 IQGAP1 NDC1 ARID3A
ENPP2 VCL EGR2 FILIP1L PRG4 COL6A3 SOCS2 KITLG MCPH1 GAPDH ARPC1B DDX6 LOX ETS2 HDAC6 CDK19 DNMT3A VAMP3 APOBEC1 SLC39A10 TPM4 CLCN5 EDEM1 RHOT1 RESF1
RPL4 ADAM23 RELB TRIM47 NTAN1 HAS2 ABCD2 TMEM128 HEATR5A NSUN2 EEF1A1 C1orf21 CHSY1 SLC71A1 TPM1 PLP2 SNX3 CERS6 MTHFD1L ST3GAL6 NECTIN2 HS6ST1 PFKP BCL2L10 SDC4
DERL1 HRCT1 RBPJ TBL2 PLA2G15 DUSP22 HMGCR IER2 CST7 ECH1 CEP350 H1-2 IGF1 TIMP1 ARL6IP6 ZFP36L2 SLA GABPB1 CA3 ZNF407 ARL4A COL6A2 PAK1 HIPK3 SORT1
FAM111A ENO2 STARD4 STT3B CEP170 TIAM1 GREM2 DMXL1 BRWD3 TOPBP1 TMEM45A SACK1A ARHGEF9 LRRN4 CLSPN SLC18B1 MACIR FAM178B SLC1A3 PCK2 CIDEC DHRS7B SPRTN SRF IRS2
PURB TMED10 TGFB1 PPARG PCDH7 LRRC58 NEDD1 LGALS3 RBL1 SLC13A4 FAM227B TLCD2 TRARG1 HCAR2 H3C1 RASSF7 ALDH9A1 TSPAN4 TGIF1 CLTC UGDH ATF3 PPP1R15A JADE2 PCDH9
LRG1 EPPK1 OSBPL10 RANBP3L CYB561 FAM110C PLEKHA3 GCLM FLNA SPRY4 LTC4S RETNLB EIF3F MLF2 ALDH18A1 RAB7B PDZK1 SBSN HSPA5 ENKUR MCOLN2 CDHR1 NBEAL1 LIMCH1 ZNF292
DUSP1 PIM3 SRPRB GP5 CBX5 NUDT15 SLC25A25 SPRY2 CD109 NEK10 SLC5A3 SIGMAR1 HMGCS1 ATXN10 PDXP LRRC39 MTNR1B PPP6C TUBB6 JAG1 H3-3B SIPA1L2 POLD4 SPA17 PLXNA3
TRH FNDC3B RFC3 C3orf18 BNIP3 ID3 FADS2 PLEKHA6 GM2A ITGAE TRAPPC6B SCN7A MAPK6 KDM3A ADAM12 SERPINE1 ANGPTL4 RNF166 APCDD1 LAYN HOXA1 TUBA1B ADIPOR2 HP LRPAP1
GALNS COX20 AOC3 INPP5A LHX3 OTOP1 EHD2 LAMB3 CBLB LAMC1 JADE3 GABRE CHAC1 ACO1 DSE KDM4B APLN PODNL1 SLC44A1 TSC22D2 GORAB HPGDS

Decreased expression (1009):
AAR2, ABCA9, ABCB8, ABCC5, ABCF2, ABCF3, ABHD14B, ABHD6, ABL2, ACACB, ACAD10, ACADL, ACADS, ACAT1, ACO2, ACOX2, ACOX3, ACP2, ACRBP, ACSL5, ACSM3, ACVR2A, ADAM19, ADAM33, ADAMTS10,
ADAMTS5, ADAMTS6, ADAMTS7, ADAMTSL2, ADAMTSL5, ADAR, ADARB1, ADCY7, ADCYAP1R1, ADD3, ADH5, ADM, ADSL, AFDN, AFG1L, AGPAT2, AGRN, AGTRAP, AIFM2, AK2, AK3, AKAP1, AKAP12, AKAP13, AKAP8,
AKAP8L, AKR1B1, AKT2, ALDH1L1, ALDH4A1, ALG1, ALKBH7, AMACR, AMDHD2, ANGPTL2, ANK2, ANKFY1, ANKH, ANKLE2, ANKRD10, ANKRD12, ANKRD16, ANO6, ANTXR2, AP3M2, AP5Z1, APBB1, APEH, APH1B, APOD,
APPL2, AQP1, ARAP1, ARFIP2, ARFRP1, ARGLU1, ARHGAP22, ARHGAP26, ARHGAP28, ARHGDIB, ARHGEF10L, ARHGEF12, ARHGEF25, ARHGEF6, ARIH1, ARMC1, ARMCX3, ARPP19, ASB13, ASPA, ASPG, ATG4B, ATL2, ATP10A, ATP13A2,
ATP1A1, ATP2A3, ATP5F1A, ATP6V0B, ATP6V1G1, AUH, AZIN2, B2M, B3GNT9, B4GALT5, BAZ1B, BCAS2, BCAT2, BCL2L2, BCL6B, BFAR, BLCAP, BLTP2, BMF, BMPER, BMS1, BOLA3, BRD8, BRD9, BRIP1,
BRWD1, BST2, BTRC, BZW2, C10orf71, C19orf12, C19orf85, C1QTNF3, C1QTNF6, C5orf22, CACNA1C, CACNA1S, CACNA2D1, CANT1, CAPN5, CAPN6, CASK, CASP3, CBX6, CBY1, CC2D1B, CCBE1, CCDC93, CCN4, CCPG1,
CCS, CDH11, CDHR2, CDK10, CDKN2C, CERK, CERT1, CES4A, CFB, CFH, CFLAR, CGNL1, CGRRF1, CHCHD3, CHD3, CHDH, CHID1, CHMP1A, CHPT1, CHST11, CIAPIN1, CILP, CIRSR, CLCN7, CLK1,
CLK3, CLK4, CLPP, CLUH, CMC2, CMPK2, CMTM3, CMTM4, CMTR1, CNDP2, CNST, COASY, COL10A1, COL11A1, COL27A1, COL3A1, COL8A1, COLEC12, COMMD9, COMT, COMTD1, COQ10A, COQ2, COQ8A, COX7A2L,
CPED1, CREBZF, CREG1, CSNK2A1, CSRP2, CTNNB1, CTNNBIP1, CTNS, CTR9, CTSK, CTSW, CWC22, CYP2E1, CYP2U1, CYP4B1, CYTH1, D2HGDH, DAAM1, DAZAP1, DCAF6, DCAF7, DCAF8, DCLK1, DCN, DDB2,
DDO, DDR2, DDX17, DDX24, DDX51, DENND4A, DGAT2, DGKQ, DHRS11, DHTKD1, DHX30, DHX57, DHX58, DIO2, DIP2A, DIPK1A, DIPK1B, DLST, DMAC2, DNAAF9, DNAJB2, DNAJC18, DNASE2, DOCK9, DOK1,
DPEP1, DPP3, DPP7, DPT, DPY19L1, DQX1, DRC4, DTX3, DTX3L, DUS1L, DUS3L, DUSP3, DVL1, DZIP1, ECI1, ECRG4, EDEM2, EGFL7, EGFL8, EGLN2, EHBP1L1, EHD4, EIF2AK2, EIF2AK3, ELMO1,
ELOVL6, EMC8, EMP1, ENAH, ENPP3, ENTPD6, EPHX2, ERLN, ERMP1, ERN1, ESRRA, ETHE1, ETNK1, EVC, EVI5L, EYA1, EZH1, F13A1, FADS6, FAM120A, FAM193B, FARS2, FASTK, FASTKD1, FAT4,
FBH1, FBLN5, FBXL19, FCGRT, FEM1A, FGGY, FHIP2B, FHL2, FKBP4, FLCN, FLOT2, FLYWCH1, FMC1, FMOD, FNBP4, FOXO6, FRK, FRMD6, FST, FSTL1, FUBP1, FUCA2, FUOM, FZD2, GAA,
GABARAPL1, GALK2, GAPVD1, GART, GAS6, GASK1A, GASK1B, GCDH, GFM1, GFM2, GGA2, GJA1, GLUL, GMDS, GMFB, GNG12, GNPDA1, GORASP1, GOT1, GPAM, GPCPD1, GPD2, GPN1, GPR137B, GPR146,
GPR153, GPR155, GPSM1, GPT2, GRAMD1A, GRAMD1B, GREB1, GSN, GTPBP2, GUCD1, GUSB, GXYLT2, GYS2, H6PD, HABP4, HDAC4, HDHD2, HDHD5, HELQ, HELZ2, HERC6, HERPUD1, HES6, HEXA, HHATL,
HNRNPR, HPS5, HR, HSD17B1, HSPA9, HSPD1, HSPE1, HTRA2, HVCN1, IARS2, IDH2, IDH3A, IDNK, IFFO1, IFI27L2, IFI30, IFI35, IFIH1, IFIT2, IFITM5, IFNAR1, IFT52, IFT80, IGF2BP1, IGF2R,
IGSF10, IGSF3, IKBKB, IL17RD, IL17RE, IL18BP, ILF3, ILRUN, IMPA2, ING5, INPP1, IP6K1, IP6K2, IRF1, IRF4, IRF7, IRF9, ISCU, ISG15, ISLR, ISOC1, ISY1, ISYNA1, ITGB5, ITGBL1,
ITM2B, ITM2C, ITPKB, ITPR1, ITPR2, JADE1, JDP2, KALRN, KANSL3, KATNB1, KATNIP, KCTD7, KDM1A, KHDC4, KIAA1614, KIF13B, KIF3B, KIFC3, KLC1, KLF15, KLF3, KLHDC10, KLHDC4, KLHL24, KLHL26,
KRABD3, L3HYPDH, LAMA2, LAMP1, LAPTM4A, LARP1B, LAS1L, LBP, LDHB, LDLRAD3, LDLRAD4, LENG8, LEPROTL1, LETM1, LETMD1, LGALS3BP, LGALS8, LGALS9, LHFPL1, LIMD2, LIME1, LIMK2, LIX1L, LMAN2, LMBR1L,
LMCD1, LMO7, LMOD1, LOXL3, LPAR1, LPCAT1, LPIN3, LRBA, LRP4, LRP6, LRPPRC, LRRC17, LRRC45, LRRC75B, LRRN4CL, LSP1, LTA4H, LTAP1, LTO1, LUC7L3, LUM, LUZP1, LY6E, LYNX1, LZTR1,
MACF1, MACO1, MADD, MAF, MAF1, MAOA, MAP1LC3B, MAPKAPK3, MAPT, MARCHF8, MARCKS, MARVELD1, MAU2, MDM4, MEF2A, MEGF6, MELK, MEOX1, MESD, METRNL, MFAP4, MFN1, MFSD1, MFSD11, MFSD12,
MGP, MIA3, MIB2, MICAL2, MITD1, MKRN1, MLEC, MLKL, MLYCD, MMP11, MMP13, MMP14, MMP2, MMP27, MMS19, MMUT, MOSMO, MOV10, MPDU1, MPND, MPPE1, MPV17L2, MRC2, MRM1, MRPL24,
MRPL34, MRPL47, MRPS25, MRPS5, MSI2, MTCH1, MTF1, MTHFR, MTRF1L, MTURN, MTX1, MVP, MX1, MXD4, MXRA8, MYH10, MYLIP, MYO18A, MYO5A, MYORG, N4BP2L1, NAA25, NAA30, NAA40, NACC2,
NAGLU, NAGPA, NCEH1, NCK1, NDUFAF4, NDUFAF6, NEDD9, NHERF2, NHLRC3, NIBAN1, NIBAN3, NLN, NLRC5, NMI, NMNAT2, NOP9, NRDE2, NSUN4, NUB1, NUDT6, NUPR1, NXF1, OAF, OAS3, OGDHL,
OGFR, OGN, OLFML2B, OLFML3, ORAI2, OS9, OSBPL3, OSBPL5, OSTM1, OTUD7B, OXCT1, P2RX4, PACSIN2, PAF1, PAFAH2, PAIP2B, PAK1IP1, PALD1, PANK4, PAPPA, PARP1, PARP10, PARP11, PARP12, PARP14,
PARP9, PBXIP1, PCBP4, PCED1A, PCMTD2, PCYT2, PDCD11, PDE7A, PDGFRA, PDGFRB, PDHA1, PDK4, PDXK, PDZRN3, PEDS1, PER2, PGPEP1, PHC3, PHF20, PHF6, PHGDH, PHLPP2, PHYHD1, PI4KA, PI4KB,
PIGH, PIK3IP1, PIK3R1, PIK3R2, PIK3R3, PIKFYVE, PJA1, PKD2, PKN1, PLA2G4A, PLAC8, PLCD1, PLCD3, PLCG1, PLCL2, PLEKHF1, PLEKHM2, PLIN3, PLPP1, PLSCR2, PMM1, PNISR, PNP, PNPLA6, PNPLA7,
PNPO, POLR1A, POLR1C, POSTN, PPARGC1A, PPEF1, PPFIBP1, PPIF, PPIL4, PPM1L, PPP1R14B, PPP1R21, PPP1R37, PPP2R5A, PPP4R2, PPTC7, PRDX5, PRMT2, PRP4K, PRPF6, PRPF8, PRPSAP1, PRSS23, PSMB10, PSMB8,
PSMB9, PSMC3, PSME2, PTGFR, PTGFRN, PTN, PWP2, PWWP3A, PXMP2, PYGB, PYURF, QSOX1, RAB10, RAB11FIP5, RAB14, RAB24, RAB30, RAB31, RAB3A, RAB3IL1, RAB8A, RAB9A, RALGDS, RASSF3, RASSF8,
RBFOX2, RBM28, RBM34, RBM45, RBMS3, RCN3, RDH10, RDH16, REEP5, RELCH, RENBP, RETREG3, RFLNB, RGL2, RGMB, RGS12, RHOBTB2, RHOQ, RIGI, RIMS4, RIN2, RMDN3, RMND1, RNF150, RNF19B,
RNF213, RNF40, RORC, RPP40, RPS6KA1, RSAD2, RSPH6A, RSRP1, RTP4, RUBCN, RYBP, S100B, SAMD9L, SAR1A, SARS1, SBK1, SCG2, SCRN1, SDC1, SDC2, SEC14L1, SEC31B, SEMA3A, SEMA3C, SEMA7A,
SEPTIN11, SEPTIN6, SEPTIN8, SERTAD4, SESN1, SETD7, SF3B2, SFXN2, SGK1, SGPL1, SH3BP5L, SH3TC2, SHISA5, SHPK, SIK1, SIX1, SLC11A2, SLC15A4, SLC16A1, SLC16A11, SLC20A1, SLC25A12, SLC25A19, SLC25A20, SLC25A33,
SLC25A4, SLC25A42, SLC25A44, SLC35B4, SLC35E4, SLC35H1, SLC38A7, SLC43A2, SLC45A4, SLC6A2, SLC6A6, SLC8B1, SLC9D1, SLCO2B1, SMAD3, SMAD5, SMARCA2, SMG5, SMPD1, SNAP29, SNCG, SNED1, SNN, SNRNP200, SNRNP70,
SNTB2, SNX12, SNX27, SNX30, SNX33, SNX8, SNX9, SOCS1, SOD2, SORD, SOX4, SOX9, SP100, SPACA6, SPART, SPEG, SPG7, SPNS1, SPNS2, SPPL2B, SPRING1, SPRY1, SPRYD4, SPTBN1, SRPX2,
SRSF5, SSPN, ST3GAL5, ST6GALNAC4, STAB2, STARD5, STARD9, STAT1, STAT2, STEAP3, STIM1, STIMATE, STK11IP, SUCLG1, SUOX, SVIL, SYNM, TANGO2, TAOK2, TAP1, TAP2, TAPBP, TARBP2, TBC1D1, TBC1D16,
TBC1D20, TBC1D2B, TCEA2, TCEAL9, TCF7L2, TCIRG1, TDRD7, TEF, TELO2, TENT4A, TEX264, TFPI, TGFB3, TGFBI, TGFBR2, TGM2, THAP2, THRSP, TIA1, TIMP2, TKT, TLR3, TM6SF2, TMBIM6, TMC6,
TMEM106A, TMEM120A, TMEM127, TMEM129, TMEM131L, TMEM140, TMEM186, TMEM209, TMEM276, TMEM37, TMEM64, TMEM86A, TMPPE, TMPRSS2, TNFRSF25, TNPO2, TNR, TNRC6A, TOMM40L, TOR1AIP2, TOR3A, TP53BP1, TPRA1, TRAFD1, TRAPPC14,
TRIM2, TRIM21, TRIM26, TRIM37, TRIM44, TRIM56, TRIM67, TRIP12, TRMT1, TRMU, TRPV1, TSC1, TSKU, TSPAN11, TSPAN17, TSPAN5, TSPAN9, TSR2, TTC38, TTC9C, TTL, TTLL3, TUBA1A, TUBGCP3, TWF2,
TWNK, TYK2, UAP1L1, UBA7, UBE2H, UBE2L6, UBE4B, UBFD1, UBN1, UBXN4, UCP3, UNC119B, UNC5B, UNC93B1, UPF1, URM1, USP18, USP20, USP35, USP42, USP8, VAV2, VCAM1, VCF1, VCPIP1,
VPS13D, VPS33A, VWA8, WASHC2C, WBP1L, WDFY1, WDR19, WDR35, WDR37, WIPI2, XAF1, XDH, XRCC5, XRN1, YAE1, ZBTB43, ZBTB46, ZC3HAV1, ZCCHC17, ZCCHC24, ZDHHC24, ZEB1, ZFAND5, ZFHX2, ZFYVE26,
ZFYVE27, ZGPAT, ZHX3, ZNF475, ZNF512, ZNF706, ZNF827, ZNFX1, ZSWIM8
